# BRD-K81592585_DM-55-3 BRD-K81592585_VCAP_24.0_h_10.0_um

Organism: Homo sapiens
Source: Harmonizome dataset LINCS L1000 CMAP Signatures of Differentially Expressed Genes for Small Molecules
Set type: small molecule perturbation
Association: gene-small molecule associations by differential expression of gene following small molecule perturbation
Measurement: gene expression by L1000 assay

Increased expression (18):
1060P11.3 ACLY ALDOC ASNS CA12 FADS2 FBLN1 FDFT1 GCLC GOLM1 INSIG1 MEIS1 MSMO1 PHGDH SCD SLC7A11 TARBP1 UCHL1

Decreased expression (8):
- RHOBTB3 (Rho related BTB domain containing 3)
- IGL (immunoglobulin lambda locus)
- PLEKHM1 (pleckstrin homology and RUN domain containing M1)
- HHEX (hematopoietically expressed homeobox)
- IGKC (immunoglobulin kappa constant)
- IL7R (interleukin 7 receptor)
- LAMP5 (lysosome associated membrane protein 5)
- KCNJ16 (potassium inwardly rectifying channel subfamily J member 16)
